MCF7 DIVALPROEX SODIUM 1ΜM 24H
Homo sapiens, Enrichr library Sciplex Drug Perturbation Signatures 2025

Set type: genes differentially expressed after treatment with a drug or compound
Resource: https://jaspar.elixir.no/

Up-regulated or higher (497):
ATP6V0B, ANXA2, ITPKC, SCARB2, NXNL2, HSPA8, TRMT2B, GOLGA2, TAF15, THADA, NAPEPLD, XRN2, CGGBP1, CTNND2, TAC4, GPC6, PTPRK, RPS23, ACER2, CABIN1, MYL12B, DNM3, NIPAL2, RIC1, APOD,
RABEP1, FGF12, CADM1, MARK3, YJU2B, ECHDC2, BMPR2, NCOR2, CDPF1, RSL1D1, SQSTM1, LDAH, TMBIM6, ZFP36L2, SENP7, PRKAG2, PHTF1, SOX4, AKIRIN1, ATG7, RPS20, UQCRC1, CBX1, CTNNA3, VHL,
ATP5MJ, ABHD11, PSD3, RHPN2, GRINA, RNFT2, AFF1, FMN1, ERBB4, HIP1, KRT18, ARID4B, PTPRG, NINL, ESR1, ZMYND8, EXD3, TLK1, PFN1, ATOSA, DDX17, METRNL, COPS9, LRSAM1, THSD4,
KRT19, SEC23A, SKP1, COX5B, PPP2R5E, ARL15, ANKRD17, DGKH, KIAA0319L, THEM4, S100A10, SECISBP2L, DPYD, SCD, MAN1B1, ZNF33B, LRBA, EFCAB14, NCOA3, RPS29, ZMYND11, SREBF2, GSTM3, RPL7A, REV1,
TAF7, EEF1AKMT1, UBN1, SBNO1, GSN, USP42, SCRN1, POLR2A, PCMTD2, EVL, TGIF1, ATP1A4, CTCF, RNF111, SLC16A6, LGALS3, RUNDC1, CCT5, MAPK6, GMIP, STXBP5, TMEM41A, TPT1, ALCAM, LY6E,
SGMS1, ZNF652, UGDH, MMADHC, CDC42SE1, H2AC6, STARD13, SOS1, PPM1H, FXR1, BCAS1, LGR4, BAG3, MUC16, CD63, PRLR, KLHL28, WDR70, TMEM147, PDCD4, IFI6, SYNJ2BP, PLA2G12A, BAZ2B, RPS3,
PARD6B, USP32, ZER1, CTNND1, KIF1B, WDFY3, STOM, TRIM26, SLC35F5, SQLE, MAP2K2, GTF2IRD1, LYRM2, SYT7, MDM2, AKT1, PPHLN1, CSTB, NFE2L2, FAM168B, MRPL13, STARD7, AHNAK, KIAA0753, ZDHHC20,
RHOC, PIGB, BCL2L1, ARID3A, RBM6, HSD17B4, STAT3, UBR4, AHCYL1, WWC3, BSG, SMG6, FUT8, HSCB, WDR26, GOLGA8B, SMDT1, CLEC16A, DNMBP, MALRD1, SNRPB, MYL12A, FBP1, SRFBP1, CNKSR3,
ARF4, PHACTR2, MZT2A, MSI2, TSTD1, VCP, RPL28, RBM23, CHURC1, DPEP2, EHMT1, PPDPF, RPL7L1, MBTD1, CCND3, FOXN3, SLC24A3, OGA, EEF1A2, PDK3, PAFAH1B2, GUSB, RPL30, PHF20, UBE2G2,
RFX3, SPATS2L, PIGU, RAB35, GALNT6, TRIM37, AGPAT2, SSNA1, SDC4, CXXC5, DDX24, DDI2, GOLM2, KIDINS220, RPS7, WDR37, SPOPL, WDR73, GNGT1, POLR3H, ATP2A2, NBPF19, GNAS, LPP, PTPN1,
ZNF292, SERF2, SHROOM2, GALNT1, PRELID1, RABGAP1, KRT8, SLC6A14, KAZN, UACA, COPG2, N4BP2L2, GNAQ, MAP2K5, ARHGAP5, KIAA1217, NCAPG, EP400, HECTD1, CLTA, ZNF800, DIP2B, GATA3, YWHAB, ABL1,
CST3, TMEM223, FDFT1, PPP1R15B, ABCA12, HID1, NAV1, RPS5, GIPC1, CASK, CELSR2, TSC22D2, PBRM1, KANTR, FAM120A, SETDB2, LRRFIP1, FHIT, NR2F2, MAPKAP1, FIS1, VPS45, PARK7, TFDP2, CLOCK,
ARRB1, NCKAP1, RCAN3, UBR1, OGT, AVL9, MOB1A, SASH1, ITPRID2, ASCC1, HIF1A, IRF3, RPL35, NKTR, TOP2B, MPP2, SEPTIN7, CSDE1, ELF2, LSM14A, MLPH, PYGB, HILPDA, CEP78, SLC38A1,
H3C4, FBXL2, UBE4B, EXOC6B, RARG, PKM, RPS15, RPS16, USP8, NUCKS1, SPTBN1, ATF7IP2, PPP4R3B, PIK3CA, DIAPH2, NELFCD, PPM1D, VEZT, SPATA20, AURKAIP1, CDV3, GALNS, TMEM150C, MAP4K3, PHIP,
PIAS1, NOA1, PDPK1, NUP210L, GSK3B, THOC7, LMBR1, ACOX1, LRP10, YPEL2, RSL24D1, RPL29, MACROD2, PACS1, RNASEH1, AOPEP, EIF4G1, PTPRA, DSPP, COPG1, CD81, RAPGEF2, FOXN2, TUBB4B, CCNY,
NRIP1, DCAF11, UBE2B, ZBTB4, RPS9, GK5, ASXL2, SORT1, TBK1, TCEAL4, SHARPIN, YAP1, ASTN2, NDUFS1, GPATCH2L, EP300, ATXN7L1, SLC25A29, PHF21A, ZBTB25, COX4I1, SLC22A23, SARS2, IVD, MAP3K1,
MLLT10, RALGAPA2, PDZRN3, CCSER1, AEBP2, HSPB1, RPL31, CSNK1A1, KLHL24, MGP, TMEM87A, RNF216, BBX, TKT, ZCCHC7, TXNIP, FGF13, ARMC9, KDM5A, TET3, ST14, ILF2, ATXN7, YWHAZ, DLG1,
KDM5B, NAT8, ERRFI1, APRT, KDM6A, EIF2AK3, STAT1, TUBA1A, SFXN2, UBE2H, TRA2A, SLF2, WDR45, PA2G4, BBLN, SPG11, NIPAL3, MAP4, FKBP4, PRKAR1A, PLEKHA5, TMUB1, SFXN1, MRPS21, ZZEF1,
TGOLN2, SMAD5, MADD, FAU, TRPS1, RPL37, PSMG2, MYB, INTS8, URGCP, XRN1, H2BC5, PSMB5, SYNGAP1, TMEM117, VAV3, STAU1, PLEKHA6, TXN2, PSME4, ERBB3, D2HGDH, LPCAT3, RGS6, RPS15A,
MAGI3, SETX, MNAT1, RPL27, GPRC5A, KRABD5, CEP104, PLXDC2, RAB31, CHFR, ATRNL1, LURAP1L, UBXN4, OXR1, IST1, AHCYL2, FNDC3A, TRIM56, POLG2, RALGAPB, DAD1, IGF2R

Down-regulated or lower (500):
AAGAB, ABCA3, ABR, ABTB2, ACACA, ACTN4, ACTR3, ACVR1, ADAMTS19, ADGRL1, AFG2A, AGAP1, AGR2, AKAP9, AMZ1, ANKIB1, ANO10, AP3B1, APBB2, AREG, ARFGEF2, ARHGAP10, ARHGAP11B, ARHGAP35, ARID1A,
ARID1B, ARID2, ARL3, ARPC2, ASAP2, ASH1L, ASXL1, ATAD2, ATAD2B, ATE1, ATF7IP, ATG14, ATP2B1, ATP5MG, ATRX, ATXN2, AXIN1, B4GALT1, BAG1, BAG6, BARD1, BAZ1B, BCL2, BDP1, BICD1,
BPTF, BRCA2, BRD4, BRIP1, BTBD9, CA12, CACNG4, CALR, CANX, CAPZB, CCDC88C, CCNL2, CCNT2, CD24, CD9, CD99L2, CDC42SE2, CDCA2, CDK5RAP2, CDK6, CDKL1, CDT1, CENPP, CEP128, CEP192,
CHCHD3, CHD3, CHD4, CHD6, CHD7, CHLSN, CKAP5, CLDN3, CLDN7, CLSTN1, CMSS1, CNOT4, COG5, COP1, CORO1B, COX8A, CRTC1, CSE1L, CSNK1G1, CTSD, CUL2, CUX1, CYB561, CYBA, CYRIB,
DCLK1, DHCR7, DHDDS, DHX57, DIAPH1, DIAPH3, DICER1, DIDO1, DLC1, DNAJB1, DNAJC3, DNM2, DNMT1, DNPEP, DSCAM, DST, DTNA, DYNC1H1, E2F3, EEF1D, EIF2S1, EIF3A, EIF3E, EIF3H, EIF3I,
EIF4B, EIF4G3, EMP2, ENAH, ENOSF1, EPB41, EPB41L5, EPC1, EPHA4, EPN2, EPRS1, ESRP1, ESYT1, ESYT2, ETNK1, EXOC2, EXOC6, EZR, FAM234A, FANCA, FANCI, FBXL17, FBXL18, FBXO11, FGD4,
FHIP1A, FLNA, FTO, FZR1, GAN, GATAD2A, GATAD2B, GFRA1, GLG1, GLO1, GLYR1, GMPS, GNA12, GPATCH2, GPATCH8, GPHN, GPHRA, GRB2, GREB1, GRHL2, GRN, GSE1, GSPT1, H3-3B, HACD3,
HBS1L, HECTD4, HIPK1, HIVEP3, HLCS, HLTF, HMCN1, HNRNPA2B1, HNRNPR, HP1BP3, HSP90AB1, HSP90B1, HSPA9, HUWE1, IDH2, IER3, IFT88, IGF1R, IGFBP5, IGSF3, INPP4B, IP6K1, IPO4, IQCK, IQGAP1,
IRX3, ITGB4, ITGB5, JARID2, JUP, KCNJ3, KDELR1, KDELR2, KDM2A, KDM3B, KIF11, KMT2C, KNTC1, KPNA6, KPNB1, KYNU, LCOR, LDLR, LIN52, LMAN2, LMNA, LONP2, LRIF1, LRIG1, LRP1B,
LRRC59, MACF1, MAGED2, MAP2K1, MAP2K4, MAP3K2, MAP3K20, MAP3K3, MAPK9, MCM3AP, MCM4, MCM6, MEA1, MED12, MED12L, MED13L, MIDEAS, MIS18BP1, MKI67, MLEC, MON2, MOSMO, MREG, MRTO4, MTDH,
MUSK, MYADM, MYO1D, MYO1E, MYO5C, NACC1, NASP, NBAS, NCKAP5, NCOA2, NDUFV3, NECAB1, NF1, NFATC2, NFATC3, NFIB, NHERF1, NHP2, NHSL1, NIPBL, NLK, NOP56, NOP58, NOTCH3, NPAS3,
NPEPPS, NPIPB4, NR2F6, NRBP1, NRCAM, NRP1, NSD1, NSD2, NSD3, NUDC, NUMB, NUP107, NUP160, NUP205, NUP210, NUP214, NUP62, ODF2, OPA3, OSBPL10, OSBPL9, P4HB, PABPC1, PAPSS2, PARD3,
PBX1, PCBP2, PCDH7, PCNT, PDIA3, PFKFB3, PFKP, PGR, PHF20L1, PHLPP2, PHYKPL, PIBF1, PIEZO1, PIGL, PIP4K2A, PITPNC1, PLCB1, PLK2, PLOD1, PLOD3, PMEPA1, PNISR, POLA1, POLR1A, POTEF,
PPFIA1, PPL, PPM1G, PPP1R12A, PPP3CB, PPP6R2, PREX1, PRKCE, PRKCI, PRKCSH, PRKRIP1, PRMT2, PRPF6, PRPF8, PRR11, PRRC2B, PRRT3, PTGES2, PUM3, RAB11FIP1, RAB1A, RAB1B, RABGAP1L, RABL6, RACK1,
RAD51B, RAP1GDS1, RARS2, RBM15, RBPMS, RCOR1, REEP3, RERE, RERG, RFC5, RIMS2, RNASE3, RNF121, RNF213, RNGTT, RORA, RPL18, RPL5, RPL8, RPLP1, RPN2, RPRD2, RPS19, RPS2, RPS21,
RPUSD1, RSRC1, RTF1, SAP130, SAR1A, SCAF11, SCAPER, SCD5, SCLT1, SCMH1, SDK1, SEC11A, SEC31A, SEC63, SEL1L, SERPINA2, SET, SETD2, SETD5, SFTPA2, SGCG, SIDT1, SIPA1L3, SKA2, SLC12A2,
SLC25A2, SLC35E1, SLC39A11, SLC39A9, SLC6A4, SLC7A1, SLC7A2, SLCO3A1, SMURF1, SNRNP70, SNTB2, SPAG9, SPTLC1, SRGAP2, SRGAP2B, SRRM1, SSBP2, SSH2, SSR3, ST3GAL1, STC2, STIL, STK24, STK4, STRBP,
SUFU, SULF2, SVIL, SYNE2, SYTL2, TAF3, TCTN3, TENM3, TENT2, TET2, TEX10, TEX14, TEX2, TFF1, TIAM1, TJP1, TMCC1, TMEM245, TMEM64, TMOD3, TMPO, TNPO1, TPI1, TPM4, TRAP1,
TRAPPC9, TRPM7, TTC17, TTC28, TTC7B, TUBGCP5, TUSC3, UBE2D3, UBE2E1, UBE2K, UBR5, UBTF, UCK2, UFL1, UGGT2, UNK, USP34, USP54, UVRAG, VARS1, VAV2, VDAC2, VMP1, VTA1, WARS1,
WASL, WDHD1, WDR25, WDR62, WEE1, WWC1, WWOX, XPO1, YME1L1, YWHAE, ZC3H18, ZDHHC24, ZFAND3, ZFHX3, ZFYVE16, ZMIZ1, ZNF207, ZNF217, ZNF586, ZNF609, ZNF721, ZNRF3, ZRANB3, ZSWIM6, ZZZ3
